# BRD-K35708212_-666_HEPG2_6.0_h_10.0_um

Organism: Homo sapiens
Source: Harmonizome dataset LINCS L1000 CMAP Signatures of Differentially Expressed Genes for Small Molecules
Set type: small molecule perturbation
Association: gene-small molecule associations by differential expression of gene following small molecule perturbation
Measurement: gene expression by L1000 assay

Increased expression (63):
- ATP6V1G1 (ATPase H+ transporting V1 subunit G1)
- EFNA1 (ephrin A1)
- RAPGEF2 (Rap guanine nucleotide exchange factor 2)
- IFRD2 (interferon related developmental regulator 2)
- JUNB (JunB proto-oncogene, AP-1 transcription factor subunit)
- TXNIP (thioredoxin interacting protein)
- IER3 (immediate early response 3)
- INSR (insulin receptor)
- MAFF (MAF bZIP transcription factor F)
- GNAS (GNAS complex locus)
- JMJD1C (jumonji domain containing 1C)
- TGM2 (transglutaminase 2)
- RYBP (RING1 and YY1 binding protein)
- 1060P11.3
- UGCG (UDP-glucose ceramide glucosyltransferase)
- JUN (Jun proto-oncogene, AP-1 transcription factor subunit)
- SERPINE1 (serpin family E member 1)
- RALGDS (ral guanine nucleotide dissociation stimulator)
- NUP58 (nucleoporin 58)
- H1-0 (H1.0 linker histone)
- SELENOP (selenoprotein P)
- PLAGL1 (PLAG1 like zinc finger 1)
- ATP1B1 (ATPase Na+/K+ transporting subunit beta 1)
- RB1CC1 (RB1 inducible coiled-coil 1)
- RGS1 (regulator of G protein signaling 1)
- ZMYM2 (zinc finger MYM-type containing 2)
- CCL20 (C-C motif chemokine ligand 20)
- TSC22D2 (TSC22 domain family member 2)
- CD55 (CD55 molecule (Cromer blood group))
- NPC2 (NPC intracellular cholesterol transporter 2)
- OPN3 (opsin 3)
- IGHM (immunoglobulin heavy constant mu)
- PHACTR2 (phosphatase and actin regulator 2)
- CELF2 (CUGBP Elav-like family member 2)
- FOSB (FosB proto-oncogene, AP-1 transcription factor subunit)
- HES1 (hes family bHLH transcription factor 1)
- JUND (JunD proto-oncogene, AP-1 transcription factor subunit)
- EBP (EBP cholestenol delta-isomerase)
- TNFAIP3 (TNF alpha induced protein 3)
- JARID2 (jumonji and AT-rich interaction domain containing 2)
- ATF3 (activating transcription factor 3)
- ID2 (inhibitor of DNA binding 2)
- GADD45B (growth arrest and DNA damage inducible beta)
- TNPO1 (transportin 1)
- AKIRIN1 (akirin 1)
- CTSB (cathepsin B)
- SMAD3 (SMAD family member 3)
- FOSL1 (FOS like 1, AP-1 transcription factor subunit)
- ASS1 (argininosuccinate synthase 1)
- NFKBIA (NFKB inhibitor alpha)
- GADD45A (growth arrest and DNA damage inducible alpha)
- CCN1 (cellular communication network factor 1)
- PER2 (period circadian regulator 2)
- SPATS2L (spermatogenesis associated serine rich 2 like)
- STOM (stomatin)
- CHIC2 (cysteine rich hydrophobic domain 2)
- DUSP6 (dual specificity phosphatase 6)
- BIRC2 (baculoviral IAP repeat containing 2)
- ARF4 (ARF GTPase 4)
- SERPINF1 (serpin family F member 1)
- CXCL1 (C-X-C motif chemokine ligand 1)
- EGR1 (early growth response 1)
- STK17A (serine/threonine kinase 17a)

Decreased expression (51):
RCBTB2, ELANE, CA12, ADD3, SRGN, WNT5A, GASK1B, LDHB, RARRES1, HSPA8, CRYAB, SEMA6A, CSTA, ZNF586, HBB, PRPF4, DNAJB1, CASP1, CYBB, EIF5, IGFBP7, CPB1, MMP12, CD40, TBX3,
CHI3L1, DDX17, SERPINB5, AMIGO2, G0S2, COL1A2, ID4, ZDHHC11, ACTG2, SYNM, HSPA6, PRTN3, VCAN, MME, S100A8, TLR4, DCN, DNAJB6, STEAP1, DPYSL3, CSRP1, POSTN, DPYSL2, SLCO3A1, CRIP1,
HSPA1A
